# ZFHX3

Organism: Homo sapiens
Source: Harmonizome dataset LINCS L1000 CMAP CRISPR Knockout Consensus Signatures
Set type: gene perturbation
Association: gene-gene associations by differential expression of gene A following perturbation of gene B
Measurement: gene expression by L1000 assay

zinc finger homeobox 3. This gene encodes a transcription factor with multiple homeodomains and zinc finger motifs, and regulates myogenic and neuronal differentiation. The encoded protein suppresses expression of the alpha-fetoprotein gene by binding to an AT-rich enhancer motif. The protein has also been shown to negatively regulate c-Myb, and transactivate the cell cycle inhibitor cyclin-dependent kinase inhibitor 1A (also known as p21CIP1). This gene is reported to function as a tumor suppressor in several cancers, and sequence variants of this gene are also associated with atrial fibrillation. Multiple transcript variants expressed from alternate promoters and encoding different isoforms have been found for this gene. [provided by RefSeq, Sep 2009] (NCBI Entrez Gene Database, 463)

Increased expression (250):
GNAS, LYZ, CASP2, EIF5A, PLS3, RPS4Y1, FZD6, ALDH1A1, CHEK2, SPRR3, THBS2, SERPINF1, CXCL12, FHL1, NIBAN1, SPARC, PITX1, KRT13, SDC2, DCN, TPM4, ATAD2, CSTA, CD99, HNRNPL,
TFPI, MUC5AC, POLR2D, ADH1B, LRRC17, CFI, SELENOP, TMT1A, SNRPB, NRN1, YIPF5, RBBP4, LUM, GCH1, LMNB1, GPC3, MOXD1, IL6ST, PDIA3, ACTB, RCN2, EIF2S3, CST3, TMEM50B, CAPRIN1,
CFH, MAT2B, DCK, SERPINA1, BIRC5, KDM5D, EFEMP1, F3, CTNNB1, GCA, SPRR1B, SLC19A2, NHS, COMMD10, ADM, ASPN, ATP5F1C, TRIM22, GLUL, STK39, HACD3, ASGR2, PTGIS, MFAP5, TIMP3,
CCNA2, GLTP, PHLDA1, ADH1C, HMGB2, IFI16, CASP8, DAZAP2, CPVL, ACAT2, KRCC1, NID1, IFT52, TMPO, B3GNT2, DPYD, SPRR1A, AUTS2, AURKB, RBM3, PHTF2, RCAN2, FKBP5, LPAR6, FMO2,
SRSF1, RNF130, DPYSL3, COPS4, MPZL2, STATH, RBBP7, TBC1D9, MDFIC, PRMT2, MAGT1, CDC20, LOX, CHPT1, CD53, GLUD2, CD164, KRT18, CMAHP, ASPH, EXOC5, RGS4, PPL, TSPAN13, SAA4,
APOH, DNAJA3, CARHSP1, PSCA, PLIN3, POSTN, DCXR, HIGD1A, UAP1, CALD1, CLINT1, CCNC, SCAMP1, FABP4, HK2, PRMT1, HLA-B, HMGN3, POLR2I, UQCRC2, ZNF91, PLPBP, ANXA10, PEX3, GNE,
ZNF652, S100A2, AHSG, CNOT8, EIF1AY, MYOC, CBFB, DONSON, CDC123, MXRA7, GATC, MCM10, CEL, ARL6IP1, SET, RPA3, DCPH1, COL5A2, GAS1, CEP55, RHOA, NHERF1, ALB, GSTO1, SEC23A,
SNRNP25, USP13, TUBB2A, BPIFA1, PRDX2, ESD, DHTKD1, GINS4, CLIC4, TMED2, LGALS3BP, TM9SF3, IFITM3, IL1RN, UBE2S, MAN1A1, SV2A, U2AF1, NR2F2, EML4, EAPP, HPRT1, CETN2, PSMD10, CES1,
AKR1C2, GATM, DEK, ZNF665, TRAM1, ARPC3, MEF2A, MPC1, DCPS, DYNLT1, TOR1AIP1, STRN3, TMEM45A, PCOLCE, SIAH2, TWSG1, GPX3, ZDHHC13, C1R, SPRR2B, PIGP, HS3ST3A1, ELK3, FAM216A, CAPN7,
ZMYND11, POLE2, ATP6V0E2, SCARB2, GSTM3, ABHD3, ANG, COG7, MAL, GASK1B, PRKACB, ADH5, PSMA2, ODAM, CAPZA2, TMEM165, ME2, CALR, ASF1A, TMEM47, GEMIN2, TFDP1, ARPC5, C1S, S100A8

Decreased expression (249):
MRPS16, BASP1, XIC, CXCL5, IRS2, KLK11, SCGB2A2, CLC, SCGB1D2, CXCL1, NEFH, LPCAT1, PUF60, GALC, APOD, KLK5, IER5, TCIM, NRCAM, PRG2, OLFM4, MLPH, H2BC5, BTG1, SPON1,
LCN2, H1-2, SLC75A1, TM4SF20, HTATIP2, NFATC3, UCP2, HEPH, TTC39A, MAP7, CXCL3, AMIGO2, MGLL, ASS1, RNASE1, ZNF423, CYP1B1, ZSWIM8, ANXA3, CDH17, CPA3, EFNB2, TKTL1, TFPI2, SLC1A1,
FLNC, WT1, KLK6, KLK2, SIK1, RHOF, GAREM1, POLG2, TNFRSF17, FKBP11, UBR4, DLG5, PAEP, CPS1, ISG15, FTH1, ABCC4, MINK1, PILRB, SI, ARHGAP29, PLA2G7, DNMT3A, BTG2, PRSS21,
GLA, QPCT, GREB1, CCND2, SDC3, REG1A, HOMER3, MMP3, PBLD, CSGALNACT1, TBX3, SCUBE2, CXCL8, CLGN, CSF2RB, PTP4A3, BHLHE41, TSPAN12, SCRIB, NPR3, BIK, KLK8, IRF7, MGAM, KCNN2,
AOC1, H2AC6, ADCY2, ATF7IP, INPP4B, SLC24A3, COL9A2, DEGS1, KLK7, CCN3, REG3A, CHST2, CD40, PDZK1IP1, HAL, TARP, DNAJC12, SERPINI1, IPO13, POU2AF1, KCNN3, ZIC1, PARP8, TST, PNOC,
CDR2L, RELB, CA12, GAS6, LGR5, CPM, ABCG2, DKFZP586I1420, FGFR1, PON2, AGRN, NUDT4, ATP1A2, PLCB3, EPHB2, MYB, ARAP2, CASP10, NCF1C, SLC30A1, PRTN3, SLC4A4, DEFA4, ALOX15B, AGR2,
KRT7, DEFA5, ASRGL1, TPSAB1, H2BC12, LGR4, ERBB2, MID1, TMEM164, SLC2A5, AMMECR1, TNNT1, VPS51, CTSD, SLC39A4, ATP8A1, KLK10, INHBB, FAM107A, LAMC2, NCAN, PLA1A, PTGDS, HSPA2, REX1BD,
EFNA1, LINC00623, ITPKB, GJA1, PFKM, PLAAT3, ANGPT2, TMC5, KLK3, CHD7, TOM1L1, SST, RNASE2, ITGA3, S100A12, KDM5A, KBTBD11, INAVA, ELOVL5, LGSN, ACO2, ST6GALNAC5, P4HA1, MYCN, IL1B,
MZB1, SPOCK1, ARL4A, SRGN, CAMKK2, GAPDH, DMPK, CLCN7, TNFAIP2, SLC3A1, SNRNP70, TTC17, SLC7A7, EMX2, ATP5MC1, DYSF, SLAMF1, SLC26A3, PTK2B, VEGFA, PMEPA1, GADD45A, TP53I3, KCNK3, TMEM254,
NPAS2, SEC24C, FTSJ3, NAV2, MS4A3, ARHGEF18, GPM6A, EPHX2, GFAP, MUC2, NECTIN3, RFTN1, MARCHF8, RGS20, GPM6B, COL7A1, RHOB, RNASE3, DUSP5, KRT81, SPAG9, ATP5IF1, BIRC3, NVL

Link: https://ncbi.nlm.nih.gov/gene/463
